# POLA1

Organism: Homo sapiens
Source: CM4AI KOLF21J CRISPRi Gene Perturbation Atlas, Harmonizome

Up-regulated genes (325):
BEND5, SPATA12, SRP19, MLXIP, CTNNBIP1, SULT1A1, MAMDC4, MRPL37, PLEKHG4, RDH5, NOP10, CALHM6, TBX20, ECI1, CYP4V2, GJB4, ZMYND12, SNRPG, PPP1R3C, CKM, CNTNAP3C, A1CF, TRPV3, WDR62, H3C14,
ACRV1, GSG1, B4GALNT4, DISP2, SERINC1, PCBP2, CASQ2, GNPDA1, ZNF888, ACSL1, SPINK9, MRTFA, RUNDC3A, CFAP73, FCGR2A, ALPK2, ALOX5, NRBF2, PAQR4, MC5R, VSTM2B, SPDYE10, METTL24, SEMA3G, SLA,
TDRD1, RPS24, ELMOD2, PAQR8, ARHGAP35, ARRDC2, NRSN2, CAMK1G, RAB20, CPLANE2, SOX21, RAD51C, FAM151A, PLEKHN1, BEX5, TGFBR3L, PARP4, ISLR2, RBP4, PHKG1, MIA, ZCCHC24, GREB1L, GUF1, PPP1R3E,
ACP4, DECR2, TMEM81, TMPRSS11E, EFCAB5, ANKH, CEP89, CAPN9, RASD2, ANKLE1, PRMT7, SPADH, MAP6D1, KLHL1, EXTL1, RGS10, UBAP1L, HIPK4, ZNF501, POU3F4, PCDH10, ACKR3, BDKRB2, TMEM165, SHOC1,
ACBD7, ABCC8, MPZL3, EDDM3A, SUSD2, DDTL, UNC5CL, IL17D, EFCAB9, C19orf84, NUTM2G, CATSPER4, SCTR, ACTR5, ITGA8, KLK11, GPHA2, ZNF771, MC1R, SERPINI2, GABRA1, NEURL2, LAMA4, CFAP221, ERAS,
CDKN2B, CHRNA6, TSPAN3, LOC124904542, IL11RA, MDGA1, ACSM1, TDRD10, PJA2, GPR162, FRMPD1, GIP, GATA3, SLC26A9, GRIN2C, GBA1, FUZ, ZBTB22, TMEM190, SNRPD3, SPMIP4, H2AC19, MORN3, UNK, H2AC20,
ZNG1F, CSF1R, HMCN1, ATOH7, MSS51, HIC1, TCEAL1, TRIM45, NAIF1, RING1, FOXL2NB, YTHDF3, IFITM2, PDE9A, NLRP10, CENPV, MRPL42, CPB2, NAALAD2, WEE2, LOC112694756, GABRB1, FPGT, IGFBP3, H1-6,
FUOM, STAT5A, ARGFX, TTLL13, RUMY1, GPRC5C, ELMO3, COX6C, VPREB3, DNAH6, ENPP4, RIOX1, MTDH, SNRPD2, CYP7B1, CFAP74, FAM3B, MYBPHL, CD8B, OR52A1, NOTO, TLR5, STRIT1, SULT2B1, ABCC2,
DCXR, PRX, SIL1, LRRC55, CD226, ODF2L, TRPM2, PGM5, CFAP52, DZIP3, SPEGNB, IFI6, PKD1L1, IFIT1, CDHR2, PCDHB15, FAM237A, AQR, FGF18, NPHP1, MNMIP1, SEMA4F, TNNI1, IDO1, RNF112,
ZNF33A, NLRP2, HSH2D, DRP2, CCDC194, PDE8A, KCNN4, APOBEC3G, RNF212B, CD37, OVCH1, NT5E, MUSTN1, PFN4, ZNF234, LYG2, DOP1A, ERVFRD-1, CUL7, CDK5RAP1, CLIC6, GJB6, NFE2L2, TMPRSS6, TXNDC2,
VWC2, SLC10A4, ZNF546, YY2, NPPA, PARP3, C10orf67, SYTL5, DCAF12L1, RBM44, ATP5PO, ETFBKMT, IRF1, LARS2, TAF1D, TRPV2, TRAF1, GCNT3, DNAI7, VWA5B1, TRIM58, DACT2, RSPH1, LHX6, HMX2,
C16orf86, TEX11, ZNF860, DMXL1, H2BC7, MBOAT1, OXTR, OOEP, ARFGAP2, YPEL2, SH2D2A, FAXDC2, DGAT2, OAZ2, BEX3, MEI1, SPTBN5, SULT1C2, LRRTM2, JPH2, CDKL4, NEK5, ZNF750, ZBTB6, PIERCE2,
SAP30L, WASHC1, ACRBP, NAA38, RHCE, BBOX1, TICAM1, MRRF, C11orf96, KLK13, DENND4B, OTUB1, PPARGC1A, NPIPB12, LONRF1, AGPAT3, PMP22, PDZD9, KRT80, FERMT3, LIPH, HAUS8, RNPEPL1, LAT, LDLRAD2
